Set: MAP2K1 knockdown 96h PC3
Species: Homo sapiens
Database: Enrichr library L1000 Kinase and GPCR Perturbations
Set type: genes differentially expressed after knockdown, knockout, mutation or overexpression of the named gene
Resource: https://clue.io/

Up-regulated or higher (300):
RAPGEF2, FAM174B, CBLB, CYTH1, LIMS2, SIX2, PRMT8, TMUB2, PTGIS, AGAP2, RFPL1S, OR3A1, MST1, TEX13B, PAPPA2, GAPDH, DCTN1, RPL18, KRT35, ANGPTL3, KLF12, CYP2U1, ALX4, HCRT, GMPPA,
TADA3, ZBTB7A, DRICH1, SCN2B, OPRD1, HPS1, LINC02249, HIF1AN, CLUL1, DNAH2, PDX1, LOC100287590, ZNF770, SLC5A2, BBS9, GABRG3, SYT2, TSKS, CCDC87, CDK13, NPEPPS, BRD4, TRMT9B, AFF1, C22orf31,
ATP2B3, SNPH, POLR2J4, C19orf73, PPBPP2, TERF2IP, ENOX2, FRMPD1, LOC100134713, PBOV1, SMOX, LIM2, SLC19A4P, TUBG2, CLCN2, GNPTAB, NCOA3, APOL5, PDE12, KIF26B, SDF2, TRIM17, IRGC, TCP10L3, PPARD,
BRS3, MCF2, TIGD6, EIF1, CAMKV, TLL2, KIF3B, TAS2R14, ATP6V1D, LOC100131532, HCN4, GON4L, DSTYK, BSDC1, MUL1, SPRED2, EGR4, C2orf42, ERC2-IT1, HEXA-AS1, NR1H2, LRRN2, ESS2, SMIM7, PPP2R5B,
EZH1, DGUOK, PRDM9, FXYD7, FSHR, ZNF12, TPT1P8, WASF3, LOC100131825, MR1, FAM110D, LINC00588, MTMR10, BRD7P3, NEUROG3, NCDN, IKZF1, SPATA1, OTOF, PHF1, H2AX, HERC3, SLC9A7, FOXD2, MAP1A,
RECQL5, BOK, GMEB1, SLC2A4, DST, TRIM15, RAD51B, PLEKHA2, YIF1B, AMBP, TEX14, TMEM254, MOGAT2, CCT8L2, ADRB3, TCP1, KCNJ4, THPO, LARGE1, INF2, GNA12, MAML3, NR3C2, DKFZP434C153, OR11A1,
TNFSF12, GIPR, TFAP4, SCN11A, DRD2, BTRC, SLC15A1, SERINC3, ZFAND3, ZP2, SEC14L4, MC3R, CTDNEP1, UBAP1, ALKBH4, REST, SMYD3, SYCP1, RNASEL, P2RX6, MIP, LINC01587, TNPO2, RPLP2, MTHFR,
MKRN3, EVC, LDAF1, RGS14, TES, GRIN1, SPACA1, RANBP3, ATP1B4, ATG5, FBXW10B, S100A5, SMAD9, DCAF4, RPAIN, CEACAM3, EMC3, MAPRE3, HOXD9, CRBN, OR7A17, SARDH, ENTREP2, GNAZ, RAB6B,
UBC, PDE11A, ZFP36L1, HTR4, ACTN3, PRG3, GPX5, C13ORF41, TEX28, ADAM30, FAM182B, ARC, TNXB, COQ8B, B3GALT4, TFIP11, USP48, MINK1, LRRC75B, KIR2DL1, FOXN1, FLJ11710, GGA3, CD22, SERF2,
RPS16, HKDC1, FAIM2, PEX26, ZNF205-AS1, OGG1, LDLRAP1, MYO15A, SENP5, WDTC1, RPS2P45, SLC9A5, MAP2K7, NIPAL3, ATP7A, ZPR1P1, PHEX, GP9, FOXO4, E2F2, CLCC1, RABL3, DNAJB14, POU3F1, RARB,
KCNMB2, HFE, PRLR, DHDDS, IGKV1D-8, DRD1, MBNL1, SLC66A3, GPR6, TANK, FOXE3, FAM114A2, YIPF4, LOC440792, MMP19, RPS25, HOXA6, OCM2, SP100, PDPK1, CAPZB, FGF6, SEC24D, TMEM59L, TPT1,
FAM86C1P, CORO2B, ARHGEF12, LDAH, MAGT1, CACNA1I, EPB41L4A-DT, TRBV10-2, SYNJ2, NDUFAF5, LMAN1L, USP29, HCFC1, SEC14L5, POLR2A, CDC14A, TUBA1B, C22orf46P, GNAO1, DDO, NRBP1, FGF8, FER1L4, FBXL18, TULP1

Down-regulated or lower (300):
ABI2, ACOT9, ACTG1, ADAM5, ADCY10, ADGB, ADGRV1, AGO2, AKIRIN2-AS1, ANAPC1, ANKMY1, ANKS1B, ANP32CP, AP4E1, ARHGAP11A, ARR3, ASB4, ASCL2, ATP5F1A, AVPR1A, BAIAP2L2, BARX2, BORA, BPESC1, BPNT1,
BUB1, CARD14, CATSPERG, CBX2, CCDC30, CCDC40, CCDC86, CCDC93, CCKAR, CCL25, CCNK, CDH20, CDK3, CDY1, CEACAM4, CEP131, CEP162, CHRNB3, CHRNB4, CINP, CLCA3P, CLEC1B, CLTA, COX10, CPSF6,
CSNK1G1, CUL3, CYLC1, CYLC2, DCAF17, DENND4B, DHRS7, DHX34, DHX57, DLGAP2, DNAH9, DPH5, DTWD1, EEA1, EEF1B2, EFR3B, EIF3F, ERCC4, ETFB, EXOSC1, EXOSC2, FAM224A, FBXO22, FDPS, FGF23,
FOXN3-AS2, GARNL3, GCM2, GDNF, GID4, GJD2, GLE1, GML, GPC5, GPR135, GRM8, GTF3C3, H4C6, HABP4, HCG4B, HGS, HLA-DRB4, HNRNPA3P1, HNRNPU, HR44, HS1BP3, HS6ST1, HUWE1, HYDIN, IFNA5,
IFT54, IL5RA, IL9R, ILF3, INVS, ITGB1, JAK3, KANK1, KCNS1, KHDRBS2, KIAA1654, KIF20B, KIF25-AS1, KIF2C, KLRA1P, KRT19, KRT38, KRTAP9-9, LAMB4, LARP7, LATS1, LDHAL6B, LIMK1, LINC00474, LINC00837,
LOC100130331, LOC51145, LSS, MATN1, MC2R, MCF2L2, METTL5, MGAT5, MIR600HG, MLL4, MORC1, MROH9, MRPS16, MRPS2, MTF2, MTFR1, MTNAP1, MTNR1A, MTOR, MVK, MYEF2, MYH15, MYO19, NABP1, NEUROD2,
NFX1, NGDN, NMBR, NOS1, NPM1, NR2C1, NRP2, NSUN7, NUP160, NUP205, NYX, OCLM, OPRM1, OR2J2, OR2S2, OR2W1, OR7C1, OR7E19P, OTUD7B, PABPN1, PART1, PAX4, PAXBP1, PCDHGA11, PCDHGB6,
PCYT1B, PDE6C, PDPR, PEX5, PKNOX2, PLA2G2E, PLAC4, PLEKHM2, PLK4, PML, POLR1F, PRKCG, PRKG2, PRO2012, PRPS1L1, PTBP1, PTGIR, PTH, PTPRJ, PTTG2, PUS1, QPCTL, QSER1, RAB28, RABL6,
RARS2, RASGRF1, RBM19, RBM26, RFX2, RFX3, RFXAP, RPL12, RPL13A, RPL17, RPL22, RPL3, RPL39, RPL5, RPL7, RPL7A, RPS6, RPS9, RRN3P1, RRP1, RRP1B, RTCA, RTCB, SAMD4B, SCLY,
SCN7A, SDHB, SENP7, SERBP1, SGCD, SH3BP2, SIGLEC5, SIGLEC7, SIRPB1, SLC13A2, SLC19A1, SLC25A30, SLC25A31, SLC25A6, SLC29A1, SLC4A10, SLC8A1, SMIM2, SNRPA1, SPATA31F2P, SPIN2A, SPO11, SPTAN1, STAMBPL1, STRN,
SYN3, TAF6L, TAS2R13, TAS2R7, TAS2R9, TBX6, TCF3, TEX12, TLL1, TMLHE, TNP2, TRAV8-3, TRMT1, TRPC5, TTTY2, TUB, TUBA1C, TUBA8, TUBGCP2, UBAC1, UPF1, URB2, USH2A, USP49, VAV2,
VENTXP1, VPS53, WASHC5, WDCP, WSCD2, ZBTB33, ZCCHC4, ZKSCAN8, ZNF157, ZNF16, ZNF197, ZNF282, ZNF324B, ZNF385D, ZNF407, ZNF41, ZNF460, ZNF473, ZNF480, ZNF484, ZNF614, ZNF695, ZNF749, ZNF780B, ZNF80
